AA-62-OC45_0.01uM
Homo sapiens, Harmonizome dataset NIBR DRUG-seq U2OS MoA Box Gene Expression Profiles

Dose=0.01uM (Novartis)

Set type: drug perturbation
Association: gene-drug perturbation associations by differential expression of gene following drug perturbation
Measurement: gene expression by RNA-seq

Increased expression (5):
- VKORC1 (vitamin K epoxide reductase complex subunit 1)
- CTSS (cathepsin S)
- RPL37 (ribosomal protein L37)
- COX6C (cytochrome c oxidase subunit 6C)
- GREM2 (gremlin 2, DAN family BMP antagonist)

Decreased expression (17):
- VAMP5 (vesicle associated membrane protein 5)
- PTPMT1 (protein tyrosine phosphatase mitochondrial 1)
- TSTD1 (thiosulfate sulfurtransferase like domain containing 1)
- CCDC85C (coiled-coil domain containing 85C)
- SDC1 (syndecan 1)
- DNAJC5 (DnaJ heat shock protein family (Hsp40) member C5)
- SMIM29 (small integral membrane protein 29)
- NUPR1 (nuclear protein 1, transcriptional regulator)
- URM1 (ubiquitin related modifier 1)
- RCOR3 (REST corepressor 3)
- SFSWAP (splicing factor SWAP)
- LAMB3 (laminin subunit beta 3)
- APBA3 (amyloid beta precursor protein binding family A member 3)
- OGDH (oxoglutarate dehydrogenase)
- STX10 (syntaxin 10)
- DDOST (dolichyl-diphosphooligosaccharide--protein glycosyltransferase non-catalytic subunit)
- PCSK7 (proprotein convertase subtilisin/kexin type 7)
